Organism: Mus musculus
Source: Enrichr library SysMyo Muscle Gene Sets
Set type: genes differentially expressed in disease samples or models against controls
Resource: http://sys-myo.rhcloud.com/

Up-regulated or higher (120):
Abat, Abcg1, Abhd17c, Acta2, Adhfe1, Ak4, Aldh6a1, Aldoc, Amhr2, Ankrd37, Ankrd63, Armh4, Atp6v1b2, Bckdhb, Bdh1, Bhlhe40, Bmp7, Cap2, Ccn4, Cct7, Cdkn1c, Cebpd, Cep128, Cfap300, Cited1,
Clec1b, Cnn2, Cyb5a, Daam1, Dbt, Ddit4, Dlk1, Ears2, Ect2, Egln3, Eno2, Epb41l3, Fam162a, G0s2, Gas6, Gng2, Gpc3, Gpx3, Grb10, Grhl3, Gstm1, Gyg1, H19, Hey2, Hmga2,
Hsp25-ps1, Idh3b, Igf2, Igf2bp1, Igf2bp2, Igf2bp3, Inafm2, Isyna1, Ivd, Kdm3a, Klf15, Kyat3, Lgr4, Lta4h, Mal, Mccc1, Mest, Mgarp, Mgst1, Mgst2, Mllt3, Mt1, Mxi1, Myh7, Myl4,
Mzt1, Napepld, Ncam1, Ndrg1, Myc, Nt5dc2, Pdk3, Pdlim5, Peg3, Per1, Pfkp, Phf20, Pim3, Plod2, Polr3g, Ppara, Ppargc1a, Ppp1r1b, Ppp1r3b, Ppp1r3c, Proser2, Prune2, Pxylp1, Pygl, Rbl2,
Rbm24, Rlf, Rnasel, Ror2, Rpl23, Runx1t1, Samtor, Scd2, Sfrp1, Shmt2, Slc2a1, Snap91, Stbd1, Tm6sf1, Tnni1, Tob2, Vash2, Vcam1, Zfp275, Zfp292

Gene list: MGS1325 Murine left ventricle E14p5 v newborn GSE51483
Study: GSE51483
